CPC006 A549 6H-BRD-K57080016-80.0
Homo sapiens, Enrichr library LINCS L1000 Chem Pert

Set type: genes differentially expressed after treatment with a drug or compound
Resource: https://clue.io/

Up-regulated or higher (52):
TCP11L1, MELK, ELOC, HESX1, USP14, BLVRA, ARFIP1, IGHM, GAP43, ARMC1, ADH5, ERG28, CBLL1, CDC45, LYRM1, ATG9A, ASPA, ALDH4A1, DDX19A, ASTE1, ACKR4, BMPR1A, IL21R, ATF4, PRCP,
MAGI1, NOSIP, HSPH1, CREB3L1, BMP7, GFPT1, MPC2, PSMB10, CCDC59, BTF3P11, FBXO24, ARID4B, BLOC1S1, JUN, OGT, CCHCR1, CYP3A43, COL4A3, HEBP1, PPP1R7, C11orf71, PTK2B, C2CD5, GLRX, FZD2,
ALOX5AP, BABAM2

Down-regulated or lower (91):
- ACOX1 (acyl-CoA oxidase 1)
- ADAM22 (ADAM metallopeptidase domain 22)
- ADAM23 (ADAM metallopeptidase domain 23)
- ALG12 (ALG12 alpha-1,6-mannosyltransferase)
- ALPG (alkaline phosphatase, germ cell)
- ALX3 (ALX homeobox 3)
- AMACR (alpha-methylacyl-CoA racemase)
- API5 (apoptosis inhibitor 5)
- AQP1 (aquaporin 1 (Colton blood group))
- ARHGAP19 (Rho GTPase activating protein 19)
- ARHGAP22 (Rho GTPase activating protein 22)
- ARHGAP35 (Rho GTPase activating protein 35)
- ATG3 (autophagy related 3)
- ATN1 (atrophin 1)
- ATP6V0E1 (ATPase H+ transporting V0 subunit e1)
- AURKA (aurora kinase A)
- BAHCC1 (BAH domain and coiled-coil containing 1)
- BAZ2A (bromodomain adjacent to zinc finger domain 2A)
- BHLHE40 (basic helix-loop-helix family member e40)
- BRAP (BRCA1 associated protein)
- BRD4 (bromodomain containing 4)
- C2 (complement C2)
- CA4 (carbonic anhydrase 4)
- CACNB1 (calcium voltage-gated channel auxiliary subunit beta 1)
- CARMIL1 (capping protein regulator and myosin 1 linker 1)
- CDC40 (cell division cycle 40)
- CDK8 (cyclin dependent kinase 8)
- CDX1 (caudal type homeobox 1)
- CHD7 (chromodomain helicase DNA binding protein 7)
- CHMP6 (charged multivesicular body protein 6)
- CLIP2 (CAP-Gly domain containing linker protein 2)
- CLN8 (CLN8 transmembrane ER and ERGIC protein)
- CPNE6 (copine 6)
- CPOX (coproporphyrinogen oxidase)
- CROCCP3 (CROCC pseudogene 3)
- DKK3 (dickkopf Wnt signaling pathway inhibitor 3)
- DMAC2 (distal membrane arm assembly component 2)
- EED (embryonic ectoderm development)
- EHMT1 (euchromatic histone lysine methyltransferase 1)
- EPHA2 (EPH receptor A2)
- EPHA3 (EPH receptor A3)
- FAIM (Fas apoptotic inhibitory molecule)
- FAM149B1 (family with sequence similarity 149 member B1)
- FAM153A (family with sequence similarity 153 member A)
- FAM234B (family with sequence similarity 234 member B)
- GM2A (ganglioside GM2 activator)
- GNA11 (G protein subunit alpha 11)
- GTF3C2 (general transcription factor IIIC subunit 2)
- GYS1 (glycogen synthase 1)
- HDAC6 (histone deacetylase 6)
- HLA-DMA (major histocompatibility complex, class II, DM alpha)
- HS3ST1 (heparan sulfate-glucosamine 3-sulfotransferase 1)
- IL4R (interleukin 4 receptor)
- IMPG1 (interphotoreceptor matrix proteoglycan 1)
- ITFG2 (integrin alpha FG-GAP repeat containing 2)
- ITGA2B (integrin subunit alpha 2b)
- JAG2 (jagged canonical Notch ligand 2)
- JPT2 (Jupiter microtubule associated homolog 2)
- KALRN (kalirin RhoGEF kinase)
- LAMP5 (lysosome associated membrane protein 5)
- LDLRAP1 (low density lipoprotein receptor adaptor protein 1)
- LINC00472 (long independently transcribed non-coding RNA 472)
- LINC01565 (long independently transcribed non-coding RNA 1565)
- LMAN1 (lectin, mannose binding 1)
- LMX1B (LIM homeobox transcription factor 1 beta)
- LOC100505650
- MBD3 (methyl-CpG binding domain protein 3)
- MTCL1 (microtubule crosslinking factor 1)
- NALF1 (NALCN channel auxiliary factor 1)
- NR0B1 (nuclear receptor subfamily 0 group B member 1)
- NR0B2 (nuclear receptor subfamily 0 group B member 2)
- NR2E3 (nuclear receptor subfamily 2 group E member 3)
- NRP1 (neuropilin 1)
- NRXN2 (neurexin 2)
- PGM1 (phosphoglucomutase 1)
- POP4 (POP4 ribonuclease P/MRP subunit)
- PPP1CA (protein phosphatase 1 catalytic subunit alpha)
- PROS1 (protein S)
- PTPRC (protein tyrosine phosphatase receptor type C)
- PVALB (parvalbumin)
- PVR (PVR cell adhesion molecule)
- RELB (RELB proto-oncogene, NF-kB subunit)
- SERPINA6 (serpin family A member 6)
- SESN1 (sestrin 1)
- SH3BP5 (SH3 domain binding protein 5)
- SHTN1 (shootin 1)
- TBC1D1 (TBC1 domain family member 1)
- TMPRSS3 (transmembrane serine protease 3)
- VAT1 (vesicle amine transport 1)
- XBP1 (X-box binding protein 1)
- YME1L1 (YME1 like 1 ATPase)
